Organism: Homo sapiens
Source: Enrichr library RNAseq Automatic GEO Signatures Human
Set type: genes differentially expressed between conditions of a GEO RNA-seq study

Up-regulated or higher (250):
BTBD3, SPARC, CTD-2116N17.1, SENP3-EIF4A1, RNF144B, NDFIP2, TC2N, LOC102723475, LRRC8D, DIO2, CXCL1, MYO1E, LRP12, STX11, LAMA3, PAWR, ITGB3, PF4V1, IGFBP7, TNNT2, CNTN3, SLC20A2, GATA6, PSG4, AOPEP,
PALMD, LGR4, RXFP1, SLC1A1, LOX, GCH1, LRRC7, MFAP3L, PMAIP1, MID2, TRPC4, EIF5A2, LONRF2, ENTPD7, E2F3, CTAGE11P, PLOD2, ARSJ, WNT5A, PSG7, BNC1, IL7R, OGFRL1, EPDR1, CRIM1,
ADAMTS12, SGMS2, MARVELD2, ATP8A1, KBTBD8, ATF6, B4GALT6, ARSK, PTGER4, KCND3, PSG11, ADGRG6, RP11-298A10.2, BARD1, DNAJB4, SLC7A6, FHL2, BOC, CACNA2D3, PKP2, AIG1, ROBO2, SYNC, IL12A, DIRC3,
MYOZ2, ZFHX2, GHR, BANK1, HACD2, CDH10, PCDH7, DOCK9, GFRA1, SQOR, ENDOD1, LIPG, BMPER, RP11-745A24.1, RAI14, DEPTOR, CHRNA1, BMP6, DDX21, FRMPD4, PPP4R4, TACC1, SRPX2, ABL2, EFNB2,
EDIL3, ADAMTS5, TNFSF4, B3GNT2, ARAP2, GRIK2, TGFB2, LPCAT2, TM7SF3, ADORA2B, NOMO3, SLC22A23, COL25A1, ZNF468, GRAMD2B, KCTD16, CLDN1, BRIP1, CCDC80, TYRP1, IGF1, ITGA1, CALU, CPA4, GLIS3,
MAP2, MT-ND4L, TMEM156, MXRA7, GLRB, NRTN, ENPP4, SLC16A6, ETS1, ANKRD1, RASGRP1, JAG1, AP1S3, MAOA, ADAMTS19, PTPRJ, CYP39A1, SYCP3, GRIN2A, NEGR1, ADAM12, CPA3, CXADR, NRXN3, MT-ND5,
TUFT1, H2BC4, POLR3G, CD44, SCN4B, LIG4, CYP2S1, MEST, COL4A1, FLNB, ANO2, COBLL1, RAB3IP, NABP1, ARID1B, CYP2U1, COL8A1, SYTL4, SCN3B, GGT5, CSGALNACT2, HSPB3, RAPH1, FZD4, PAPSS2,
GPC4, RP11-507K12.1, KATNAL1, ZFPM2, TNXB, TP53INP2, TLL2, MB21D2, H2AC6, GABRA2, COL4A2, SLC1A3, DNAJC6, GPR65, KLHL29, EXOC6, CTSC, DDAH1, NUAK1, IL1RAP, TFEC, FIBIN, ARHGAP29, TFRC, PDLIM5,
MYEF2, CXCL5, H2BC21, KIAA1671, DAPK1, GPR155, SERTAD4, RAPGEF2, ARRDC4, CNTN4, TMEM237, KLHL4, GABRA5, SEMA3E, USP53, NNMT, AC008522.1, TMEM154, NRK, ACTBL2, MICAL2, CXCL8, PKP4, KLF5, LGMN,
FNDC1, ELMOD1, F3, GPRC5A, PSG3, PTPRQ, ITGB5, KCTD9, MYL4, TMEM47, LRAT, ALKAL1, DMD, SUCO, PLS1, DACT1, ADARB1, FLRT3, KIF3A, OSTM1, PXDN, FSTL1, CTD-2331H12.5, INHBA, ENTPD3

Down-regulated or lower (250):
COL9A3 MESP2 QARS KAZALD1 CRABP2 NAB2 UBXN1 GPR162 AP4M1 EEF1A1P11 SLC4A11 C1orf56 SMIM43 FABP4 IER5L PLEKHF1 TMEM39B RPLP0P6 TMEM121B POMZP3 RPL23AP2 SIGIRR SGCZ LTK ITPKA
LENG9 RPL28 TBX2 EML3 IL21R NIM1K RPSAP4 RAPGEF4 EIF3F VPS51 TBXAS1 LTBP2 PLEKHH3 PCED1A MYL6B WDR81 SAMD14 S100A6 TMEM240 RPS3 ZNF830 RPL4P5 UFSP1 KRT13 DOK1
HNRNPA1P8 TMEM221 XKRX TADA3 CACNG4 MEIS3 OCEL1 FAM180A WDR25 CLDN7 CALB2 STAC3 CTDSP1 TMEM200C EEF2 MARCKSL1 TWF2 LYPD3 PCDHGC3 HS6ST1 NPRL3 GNG3 RPL13A NFE2 SYTL5
RAB7B RASA4 RPL41P2 WDR13 FHL3 PLAC9 TOX2 MXD4 CERS1 NPTX1 TMEM101 PTMA HEXIM2 RAPGEF3 AC012314.4 NEFM CD9 GHDC TKT TBC1D17 MDK MROH6 CDC42EP4 TMOD1 TFAP4
ZNF581 DLL1 B4GALNT4 RBP1 MID1IP1 BFSP1 NR0B1 METRNL SLC25A6 MATCAP1 PCOLCE EIF4EBP1 RP11-542C16.2 TAMALIN NEFL ARAP1 DUSP4 CTC-435M10.3 COL18A1 LIMD2 ZNF821 BGLAP CDC42EP5 ENO3 DYRK1B
EFS WASH2P PHETA2 AC012314.5 MAOB PCGF2 ACY1 CPT1C RPL12 DNM1 LPAR3 FZD1 DDIT3 FDXR PCIF1 EMILIN3 CRMP1 GIP OAF WNT9A ECH1 SDHDP6 AC012314.6 SLC29A4 SHMT2
HTRA3 ULK1 CDIPTOSP CYTH4 PDE9A AIP ZNF3 TCF7 ANPEP HDAC5 VILL SRRM3 LBX2 TWIST2 FOXL1 CNIH3 IGFBP6 DNAJC5B WFIKKN1 CXCL12 RP11-100G15.7 RBM15B CCDC102A PIM3 GP1BB
MFAP2 PTMS PGA3 PITX1 PPARD AC012314.3 KCNF1 FNDC10 CFAP20DC STARD10 SLC14A1 RAP2B ROM1 RSRP1 RPL23AP74 CDK4 HEXD SORCS2 DDAH2 S100A4 SCX FES SEPTIN5 ARHGEF19 ROBO3
TRPV4 EYA2 STMN3 COQ8B AC012314.2 NOP53 AGAP2 CHAC1 CHST1 ANKRD18B COL9A2 SSBP3 SOX11 ABTB1 PRR16 EEF1A1P5 GAL3ST4 G6PD ZNF747 RGL2 SPSB3 RBPMS2 CACNG7 RASA4B GPX4
SYT7 KCNE5 SPOCK3 AC012314.1 FIBCD1 HAUS4 RPS2P5 CACNB3 TOP1MT RARG ITGA10 TEAD2 NPW CAPG PRX PLEKHG4 SOX12 RASA4DP NAPRT CLDN5 ZNF358 ZNF688 PPM1M PSD CX3CL1

Gene list: Rna-Seq Analysis Arid1B Overexpression GSE75291 1
Study: GSE75291
